Gene set: DHRS3
Species: Homo sapiens
Database: Harmonizome dataset LINCS L1000 CMAP CRISPR Knockout Consensus Signatures
Description: dehydrogenase/reductase (SDR family) member 3. Short-chain dehydrogenases/reductases (SDRs), such as DHRS3, catalyze the oxidation/reduction of a wide range of substrates, including retinoids and steroids (Haeseleer and Palczewski, 2000 [PubMed 10800688]).[supplied by OMIM, Jun 2009] (NCBI Entrez Gene Database, 9249)
Link: https://ncbi.nlm.nih.gov/gene/9249
Set type: gene perturbation
Association: gene-gene associations by differential expression of gene A following perturbation of gene B
Measurement: gene expression by L1000 assay

Increased expression (249):
MEF2C, MX1, CYP4B1, CACNA2D2, IFI44L, RBPMS, MET, PROM1, VWF, APOD, ISG15, RTN2, ADGRF5, IRAG2, GOLGA8A, MMP2, CCNA2, BST2, MGLL, XIC, OXA1L, PTK2, THBS4, PXDN, PLAAT3,
IFIT1, OAS1, ALDH1A1, IFI44, AKAP12, DOCK9, NPTX2, CCN2, IRS1, PLIN2, IFI6, AURKB, TFPI2, GRK5, C2CD5, NASP, TGFBR2, SLIT2, MN1, CD200, OLFML2B, AGR2, RGS13, DYNLL1, ADGRL2,
HSPG2, MPRIP, NFKBIE, PMM2, UCP2, FGFR1, IL13RA2, PTGIS, LAMA2, C4BPA, LAMC1, PDGFRL, CXCL1, MYO5C, OAS2, LIMCH1, WDTC1, FXYD5, NBEA, ACTN4, ITPR3, HERC5, CDC20, HMGB1, TUBA4A,
ETV5, SERPINB9, PLEKHM1, PLXNB2, EPHA2, KIAA0930, RUFY2, DHRS2, COMP, PTPN13, C1QB, LAMB2, LY6E, GLS, SYNM, S100A11, SF3A2, CYP2B6, SERPING1, ADGRG2, FHL1, ACKR3, FBXW7, RBPJ, XAF1,
ARMCX1, ANO1, HSPB8, BGN, IL1R1, TMEM204, TCN1, OLFM1, NCALD, NXN, FLRT3, TSPAN13, RFTN1, ACD, RAPGEF5, CDH5, MAGEA3, GAREM1, NEAT1, IFITM2, RHBDF1, PLCB4, SLCO4A1, CUX1, SIX1,
HNRNPDL, PROCR, ELK3, PRRC2C, FADD, CHI3L1, BRD4, BRD2, TMSB15A, DAZAP1, MFAP4, HSPH1, CSNK1E, DES, SRC, TRIM28, SPRY4, NNMT, SPRY1, WASF1, VPS72, PNKP, TBC1D2B, NKX2-1, ADIRF,
PLXNA1, HNRNPD, POLR2E, DACH1, HNRNPA1, FUCA1, SFTPD, FBLN1, ADCY9, KAZN, APOL1, LRRFIP1, TNNC1, NR2F2, IRF9, HERC6, MAT2A, SETBP1, ARID1A, IFIT3, RHOB, ZNF532, NAV2, SMTN, SASH1,
SNRNP70, SLC25A14, RPS27L, PLXND1, TCIM, PLEKHA5, PUDP, PLS3, IRF7, MYH11, RPS6KA2, PPP1R13B, KCNJ15, VSIG4, TACC3, CELF2, CLDN5, SLC20A1, CDK5RAP3, SF3B4, NDNF, COL4A3, DCHS1, ZBTB16, SLC34A2,
IFITM1, SMARCC2, KRAS, GNA11, AGRN, SKIC2, RYR1, KLF7, SMURF2, PKM, KDR, MFAP5, CYRIA, DUSP4, PFKFB3, SLC29A1, FILIP1L, GPNMB, GSTP1, WSB1, CLTA, CBX3, FCN3, LUC7L3, ZMIZ2,
CXCL5, COL14A1, ID1, PTGS2, CD163, PDE2A, SYNE1, FAM13A, MAGEA12, RYBP, SEMA3C, RGS16, NUDC, USP48, TNK2, INA, PDE4A, RGL1, CD320, MTHFD1, ALPK3, PSMB8, DPT, STK25

Decreased expression (250):
CA2, DSP, CSTA, LTF, S100A7, PRR7, RPS4Y1, CHP1, LGALS2, CDH1, TUBB2A, CLDN8, TLR4, POSTN, SLC4A4, PCK1, GRB7, SATB2, SLC26A2, S100A10, ABCG2, SELENOP, CHPT1, PITX3, MAP7,
KRT5, TARP, PRKCA, KCTD12, DHRS11, HSD11B2, HBD, OAT, MXI1, WASHC4, SLC16A1, EIF5A, PITX1, MS4A12, F12, RPS5, CLCA4, FABP1, SLC22A4, APOM, LEF1, NVL, EHF, GLIPR1, CALML5,
FABP7, TMEM158, CLDN7, FAM171A1, TOR1A, KLK6, SLC4A1, WT1, BPGM, PDCD4, ALAS2, TNFSF10, ALDH5A1, MEIS1, AQP3, SAR1B, SLC1A3, VSNL1, MYB, ID4, ZIC1, SAT1, FCGBP, SPTSSA, VAV3,
TMEM9B, ATP5F1C, AGT, TSPAN8, TMEM38B, EAPP, S100A14, COG7, TFDP2, PDZK1, BAMBI, TMT1A, SIRT3, NDFIP1, CD177, PGAP3, CLCA1, KRT6B, SET, CRYBG1, RAB25, SLC25A46, LOX, RNASE2, ADI1,
CALML3, PSMD10, H1-2, SLC1A1, MMP12, SLC26A3, MARCKS, ZG16, BPHL, PAH, TMEM267, CYP1B1, CCNE2, LXN, GUCY2C, MAFB, SCN3A, DEGS1, PI3, ADAM28, SLC5A6, FOXC1, ZFP36L2, MATN2, DRC9,
HAT1, DNAJC6, CDC42EP4, GPM6A, CPPED1, PLOD2, OPN3, OSBPL8, ECI2, KRT6A, TCTN2, NEBL, MSMO1, PHLDA2, SEPHS1, ACYP2, APLP2, MAPK1, ESRP1, CX3CR1, BBOX1, GUCA2B, SULT1B1, SLC15A2, COQ8A,
PERP, AKAP7, TPD52L1, ATP8B4, MREG, SNCA, SH3YL1, SPINK2, MEP1A, KYNU, CLMN, TOMM20, CES3, CRYL1, GATC, CTNNB1, ACOX1, CANX, CA12, MINPP1, CTSG, FXYD3, H2AC6, FCN1, F3,
SLC22A5, LITAF, EMP3, TDP2, RNASE6, DNAJB9, TMPRSS2, PLEKHF2, TSPAN6, CA4, APOBEC3B, RPL26L1, GDI2, CPVL, GUCA2A, ACE2, RRAS2, PUF60, ZSCAN31, FCER1A, SI, TFDP1, IL17RB, TSNAX, AQP8,
LYPD1, CAMK2N1, SMPDL3A, TAL1, SERPINI1, GALNT3, TLK2, HERPUD1, ARL1, CLIC3, SKP1, KRT1, TTYH1, THBS1, SLC12A1, PTPN7, DNAJC12, PBLD, KRT14, SPAG1, GABRP, NCOA4, DOP1B, GFAP, LY6D,
PEX7, PDZK1IP1, PPP2CB, FBXO21, SERPINE2, SERPINB2, YME1L1, EPHX2, IRF6, OSBPL11, PKP2, LRRC19, RIDA, CDH3, AMACR, ANXA2, GCG, NXPE4, SPOCK2, CCL14, CLCA2, AZU1, ACSF2, KCNK1, TSG101
